Gene set: NTNCB
Species: Homo sapiens
Database: Enrichr library LINCS L1000 Chem Pert Consensus Sigs
Set type: genes differentially expressed after treatment with a drug or compound
Resource: https://maayanlab.cloud/sigcom-lincs/#/Download

Up-regulated or higher (248):
AACS, ABCC4, ABHD2, ABHD4, ACACA, ACAT2, ACLY, ACSL1, ACSL3, ACSL4, AHNAK2, AK4, AKR1C1, AKR1C2, AKR1C3, ALCAM, ALDH2, ALDOC, ALOX15B, AMDHD2, ANKRD10, APOD, ARG2, ARHGEF3, ARL8B,
ARMCX1, ASCL1, ATP6AP1, ATP6V0E1, AUTS2, AVL9, AZGP1, B4GALT5, BCAT1, BHLHE40, BNIP3L, C1S, CALB1, CCNG2, CD46, CEBPB, CEMIP, CETN2, CFB, CHI3L1, CLGN, CLN3, CRABP2, CRYBG1, CSTB,
CTSA, CTSH, CUX2, CX3CL1, CYP1B1, CYP51A1, DAAM1, DBI, DDIT4, DEPTOR, DHCR24, DHCR7, DPYSL2, DRAM1, DUSP4, EBP, EEIG1, EIF1AY, ELOVL5, ELOVL6, EMC2, ENO2, ERBB4, ERG28, F5,
FADS1, FADS2, FAM117A, FASN, FBN2, FBXO11, FBXW2, FDFT1, FDPS, FGFBP1, FGG, FHOD3, FKBP9, FOXO3, FTH1, FZD5, FZD7, G6PD, GABRE, GLUL, GM2A, GNPDA1, GOLPH3, GPNMB, GPR137B,
GPX3, GREB1, GRN, GSTA4, HBP1, HMG20B, HMGCR, HMGCS1, HMOX1, HSD17B12, HSD17B7, IDH1, IDI1, IFITM1, IGF2BP3, IGF2R, IGFBP2, IGFBP5, IGFBP6, IKZF1, IL1R1, INSIG1, INSR, KDM3A, KDM5D,
KLK10, KLK11, KRT15, LAMP1, LASP1, LBP, LCK, LDLR, LGR4, LIPA, LPIN1, LRIG1, LSS, LTF, MAFB, MAGED1, ME1, MGAT4B, MLEC, MREG, MS4A1, MSMO1, MVD, MXI1, MYB,
MYH11, NEFH, NEU1, NPC1, NPC2, NSDHL, NT5E, ORAI3, OSBPL10, PAH, PAIP1, PANK3, PAX5, PCYOX1, PDZK1, PDZRN3, PEPD, PIK3C2A, PIKFYVE, PLCB1, PLXNA1, PLXND1, PNMA1, PNPLA3, POR,
PTGS2, QPRT, RAP2A, RBM47, RDH11, RESF1, RNMT, ROBO1, RORA, RPS4Y1, RRAGC, RRAGD, RUNX3, S100A14, SC5D, SCD, SCNN1A, SCPEP1, SDCBP, SEMA4D, SEPHS2, SERINC5, SERPINE2, SFRP1, SLC12A7,
SLC25A1, SLC2A6, SLC47A1, SLC67A1, SLC7A1, SLC7A11, SLC7A7, SLC7A8, SOD2, SORL1, SPRY1, SQLE, SQSTM1, SRD5A1, SREBF1, SREBF2, SRPX, ST6GAL1, STAT3, STC1, TAPBP, TGFBR3, TKT, TM7SF2, TMCC1,
TMEM135, TMEM41B, TMEM97, TMX4, TNC, TNFRSF1A, TPP1, TRIB2, TSC22D3, TSPAN8, TUBB2B, TXNDC9, VAT1, VEGFA, VGLL4, VPS4B, WBP2, WDR37, WDTC1, WIPI1, ZFP36L2, ZMIZ1, ZNF91

Down-regulated or lower (246):
ABCG1 ABCG2 ACSL5 ACTA2 ACTG2 ADAM19 ADGRF5 ADIRF ADSL AK2 AMOTL2 ANXA10 APOBEC3B ARHGAP29 ARHGDIB ATF3 ATP5MG AXL BANF1 BANK1 BIRC5 BTF3 BTG3 CA2 CAV2
CCL11 CCN1 CCNB1 CCT2 CD83 CDC25A CDC42 CDC45 CDC7 CDK1 CDKN2C CDR2L CENPU CENPX CITED2 COL5A2 CRYAB CSE1L CTPS1 CXCL14 CXCL8 DCPS DDX21 DDX39A DDX60
DEGS1 DIMT1 DKK1 DLC1 DLD DLX2 DNAJA3 DNAJB4 DUSP1 EDF1 EEF1A2 EIF1AX EIF3I EIF5A ELANE ENC1 ENDOD1 EXOSC5 FABP5 FAM216A FANCG FCGBP FOSL1 GADD45B GBP1
GINS1 GINS2 GJA1 GLIPR1 GLT8D2 GPM6A GPN1 GPR183 GPR65 HES1 HEY1 HLA-DMB HMGN2 HOPX HOXB7 HOXC6 HPRT1 HSD17B2 HSPD1 ID1 ID3 IGFBP3 ISG15 JCHAIN JMJD6
KANSL2 KIF20A KLF4 KRT10 KRT17 KRT18 KRT19 KRT7 KRT8 LOXL2 LSM3 LSM4 MAGEB2 MAK16 MID1 MIS18A MORC4 MRPL24 MRPL42 MRPS16 MRPS2 MRTO4 MS4A12 MS4A6A MSANTD2
MT1E MT1F MT1M MYBL1 MYCBP NAV3 NETO2 NLRP2 NMB NNMT NR4A2 NTM NUP85 NVL NXT1 ODC1 OLFML2A P2RY14 P3H2 PAN2 PARL PAX6 PBK PDAP1 PDE4B
PDE4D PDGFRA PDLIM3 PIH1D1 PLAAT3 PLAC8 PLBD1 PLCE1 PLK2 PLS3 PNO1 POLR1E POLR2C POLR3B POLR3K POP5 POSTN PPARG PPIF PPIH PPP1R15A PRIM1 PRKACB PRMT1 PRPS1
PSMC3IP PTGES3 PTP4A1 PTTG1 PUDP RANBP1 RAP1GDS1 RBM48 RCAN1 RFC5 RGCC RGS4 RIOX2 RNASE1 RNASE6 RPA3 RPF1 RPP40 RRM2 RRS1 RXYLT1 S100A2 S100P SAMD4A SDC2
SELENOW SERPINE1 SFN SIK1 SLC3A1 SLC4A4 SPINK1 SRGN SRM SRSF7 STX12 SYNJ1 TACSTD2 TAGLN TAGLN2 TEAD4 TENT5C TFPI2 THBS1 TIPIN TLR4 TMEM45A TPK1 TPM1 TPRKB
TRMT13 TSPAN13 TSPAN7 TSR1 TUFT1 U2AF1 UCK2 UFD1 UTP14A VAMP8 VNN1 VRK2 WDR1 YRDC ZBTB20 ZFPM2 ZNF175 ZNF32 ZNF365 ZW10 ZWINT
